CA1 Overexpressed Genes Compared To CA3 Ginsberg PMID15861457
Homo sapiens, Enrichr library HDSigDB Human 2021

Study: PMID:15861457
Set type: gene signatures collected for Huntington's disease research
Resource: https://www.hdinhd.org/

Genes (12):
DRD2 PTGS2 GRIN2B DRD1 BCL2 GRIN1 DRD5 EEA1 GABRA1 ARC GABRA2 GRIK1
